# BRD-K23657553_-666_HT29_6.0_h_10.0_um

Organism: Homo sapiens
Source: Harmonizome dataset LINCS L1000 CMAP Signatures of Differentially Expressed Genes for Small Molecules
Set type: small molecule perturbation
Association: gene-small molecule associations by differential expression of gene following small molecule perturbation
Measurement: gene expression by L1000 assay

Increased expression (25):
- CYP51A1 (cytochrome P450 family 51 subfamily A member 1)
- CCR7 (C-C motif chemokine receptor 7)
- FDPS (farnesyl diphosphate synthase)
- TUBB2A (tubulin beta 2A class IIa)
- PPL (periplakin)
- DHCR7 (7-dehydrocholesterol reductase)
- MEIS1 (Meis homeobox 1)
- TFPI (tissue factor pathway inhibitor)
- EBP (EBP cholestenol delta-isomerase)
- SPON2 (spondin 2)
- S100A2 (S100 calcium binding protein A2)
- FADS1 (fatty acid desaturase 1)
- HMGCS1 (3-hydroxy-3-methylglutaryl-CoA synthase 1)
- LDLR (low density lipoprotein receptor)
- CYB5A (cytochrome b5 type A)
- IDI1 (isopentenyl-diphosphate delta isomerase 1)
- SQLE (squalene epoxidase)
- INSIG1 (insulin induced gene 1)
- 1060P11.3
- NSDHL (NAD(P) dependent 3-beta-hydroxysteroid dehydrogenase NSDHL)
- FASN (fatty acid synthase)
- MSMO1 (methylsterol monooxygenase 1)
- SCD (stearoyl-CoA desaturase)
- SFN (stratifin)
- HMGCR (3-hydroxy-3-methylglutaryl-CoA reductase)

Decreased expression (7):
- ABAT (4-aminobutyrate aminotransferase)
- CD24 (CD24 molecule)
- EFHD1 (EF-hand domain family member D1)
- HBB (hemoglobin subunit beta)
- PCP4 (Purkinje cell protein 4)
- PFN2 (profilin 2)
- SCUBE2 (signal peptide, CUB domain and EGF like domain containing 2)
